Organism: Homo sapiens
Source: Enrichr library Sciplex Drug Perturbation Signatures 2025
Set type: genes differentially expressed after treatment with a drug or compound
Resource: https://jaspar.elixir.no/

Up-regulated or higher (498):
PABPC1 ZNFX1 UBA52 SLC35F5 MAPK3 IFI27 MAST4 AP4E1 ZBTB7A TTC7B VTA1 WDR59 FUCA2 ZMYM5 PARP9 GNAS KRT8 NCOR1 NCAM2 TRIR PRKD2 MED13 CHMP1A GPRC5A RBL1
YWHAB LLGL2 RIGI SQSTM1 SETD7 DDX6 ATL2 SMIM14 EVL DDX60 STAT1 FRAS1 XIAP NBPF1 KHSRP TFF3 CAPNS1 PLSCR1 TTC3 REV3L ALG13 RHOB DPM1 NDUFS8 TUT7
GNB2 CAP1 LCOR CHD7 BAZ2B ETF1 RPL18 TTC17 TUFM HDLBP NIPSNAP1 SPTAN1 CAPN1 THRAP3 TBCE TJP1 TOB2 HNRNPD SYTL4 PSMA4 HS6ST3 JAK1 GFOD2 PFN1 GNB1
SMG1 FXYD3 RPL35 HERC6 GATA3 RNF115 CRABP2 ESR1 USP36 TIMELESS DDX60L RPLP0 SERINC1 RALGAPA1 SYNE2 PBX1 OGFR PMP22 HELLS UBE2E2 RSRP1 HRNR NSMCE2 PPP2R5A ADIPOR2
TRIM24 PSME4 ARID4B NIPBL HIPK1 SIPA1L3 CXXC5 KRT19 GRINA CSDE1 HNRNPU VIRMA SAMD8 LRRC58 BCAS4 RNF213 COPE OAS1 TTF1 CPEB2 PLXDC2 WIPI1 PANK3 ACTN1 SYDE2
GYS1 UHMK1 ZMYND8 MRPS34 FAM120A SEC61A1 LGALS3BP SAMD1 PTPN3 PRDX1 UBQLN1 PLCB1 IFI6 RBM6 FUT8 LPCAT1 RPL32 CSNK1G1 BTBD9 AEBP2 RPL18A BCAS1 TRIM56 ARFGEF3 SSR2
PSMC5 DIO2 SLC7A2 TMBIM6 TOB1 ARHGEF9 HELZ2 RBM10 USP1 PPDPF KIAA0319L TBC1D9B DEK NFE2L2 HSPD1 GPR107 DCTN1 NHP2 CARM1 MAN2A1 ABLIM1 RBBP5 RPS2 RHOC VPS45
USP53 PHACTR4 NDUFAB1 LRRC1 OASL DHX9 ATP6V0B OAZ1 BAG3 NOL10 FOXA1 SLC39A11 ARSG VEZF1 PRKCE STXBP5 MALRD1 DCAF10 SMARCC1 PIK3R1 TRIM25 URGCP CPSF2 PTPRE DNAJB6
MRPL13 KAT6B TXNIP RPL7L1 MAP4K3 CNKSR3 NFATC2IP IDH3G PPM1G AGO2 HM13 SHTN1 H2AZ2 CCL5 RPS3 BDP1 DCLRE1C NT5C2 NRP1 OLA1 BRD10 GALNT6 DDX56 TPM4 COX8A
RNF216 RBMX MYOF PSD3 B2M CD81 RPL13A IDE GPBP1 TMED8 FRYL HNRNPC PRR11 GART RPL38 RRM2B XPO7 PDAP1 PCSK6 RPL29 NRIP1 ISOC1 FLNB CEP78 ZNF675
CHD1 TMEM64 PPP4R3B CDK13 PARD6B RPS24 CPNE3 ATXN3 PURA AGPAT3 TPGS2 SARS2 GGA1 MLPH CCSER2 SRRM2 CSNK1D TMEM164 ATRN MKLN1 KDM1A FOXK2 POTEF DDX54 TYW1
RPL9 ROCK2 BST2 ARHGDIA ZNF217 GABPB1 SPDEF HEATR6 KRTAP11-1 WDR26 NUCKS1 NEDD8 ARRDC1 NAP1L1 CDC73 RPL15 RPS8 RPS21 PREX1 SACK1B RPL23 FAM193A IP6K1 AUP1 HSPA8
VCP IFIT3 PRLR XAF1 AP2S1 APPL2 REST HACD3 SUMO2 S100A11 RAP1A RBM3 DHTKD1 SIX4 PPP1CB HIVEP3 GAPDH MTG2 CCAR1 DTNA ALKBH5 SEC24B IFIT2 PRR14L RNASE1
RSL1D1 SYTL2 EEF1A2 IVD PIK3C2A EXT1 LARGE1 NINJ1 NR2F2 CTNNB1 INTS2 TSR1 GTF3C2 KPNB1 NHERF1 NOL8 DIP2A PTMA KATNIP MAVS DBI CMYA5 PKIB SLC10A7 ABL2
CUX1 SRSF4 BLTP2 PARP14 ARFGEF1 COG8 PAFAH1B2 RPS28 EMC8 DCP1A ADAMTS19 RPS15 RDX TOP2A HMGN1 MB21D2 FTH1 MYL6 PAPOLA S100A13 SEC16A MGAT4A SF3B1 SP100 ACAP2
RTN3 BBX DCAF7 HADHA PEBP1 ATP6V1A CTNND2 ERBB3 PHIP SLC38A1 RPS6 ASXL2 ZMYND11 ITGB1 AKAP8 ABAT EIF2AK1 USP49 ANAPC5 UST RPL37A FNBP1 TTC27 ZNF609 TAF2
NCOA3 OAS3 SLC12A2 PKN2 RPL4 PPP1R7 BAZ2A MORF4L1 CMTM4 OSBPL8 CENPB H1-0 ANKRD11 EIF4G3 MCRS1 ARSD TET2 BCL2 IFIT1 TAOK3 NECAB1 NDUFA2 ATP6V0E1 GOLGB1 SAMD9
KITLG IFITM3 SRGAP1 SLC3A2 ACTG1 TXLNG MAPK9 THOC7 CCND3 UBE2L3 FBP1 IFIH1 RUBCN ISG15 CCNY NRG3 FAM13B TAOK1 ADAR SCAMP2 MYO5A BRD3 ROBO1 EIF2AK2 OAS2
TRIQK ARMC9 SECISBP2L UBR5 GPC6 RAD23B PACS1 FGD4 ZC3HAV1 PGR SEC31A KRT18 RANBP9 PTPN1 TXNDC12 H3-3B EDF1 MAP4 PRMT2 YLPM1 DYNLRB1 RMDN1 ERBB4 CCNI MYL12A
FTL NEO1 TRIP12 GOLGA2 ZFHX3 PTPRJ PCLO AGAP1 ENSA UBE3B CERS2 YME1L1 CALM1 CCND1 RPS27 KPNA3 PAFAH1B3 SCAF11 PPFIA1 ATRX TMSB10 ADAMTS9 MRPS11

Down-regulated or lower (499):
AACS, ABCA12, ABCA2, ABI2, ABL1, ACSL3, ACTL6A, ACTN4, ADARB1, ADCY1, ADCY9, ADGRV1, AFF1, AGO3, AGR2, AGR3, AHCTF1, AK1, AKAP13, AKAP8L, ALG8, AMZ1, ANAPC10, ANK3, ANKRD17,
ANKRD26, ANKS1B, ANP32A, AP2M1, APBB2, APP, APPBP2, ARB2A, AREG, ARHGAP32, ARID1A, ARID1B, ARIH1, ARL15, ARL3, ARL8B, ARMH4, ASCC2, ASH1L, ASTN2, ATE1, ATG10, ATG7, ATP1B1, ATP6AP1,
ATP6V0A2, ATP8A2, ATP9A, ATXN1, AVL9, BCAS2, BCAS3, BCLAF1, BLM, BMP7, BMPR2, BPTF, BRCA1, BRIP1, BTBD2, BTBD7, CADPS2, CALR, CAMKMT, CAMSAP2, CAMTA1, CANX, CARMIL1, CC2D1A, CCDC125,
CCDC14, CCDC57, CCDC6, CCNT1, CCSER1, CD63, CD9, CDC27, CDC50A, CDK19, CDK4, CELSR1, CEMIP2, CEP128, CEP89, CERCAM, CGGBP1, CHSY1, CKAP5, CLASP1, CLASP2, CLIP1, CLSTN2, CLTC, CLU,
CMIP, COG6, COG7, COP1, CPA6, CSE1L, CST3, CTSA, CTSD, CUL3, DAAM1, DCPH1, DDOST, DEPDC1B, DHRS7B, DHX15, DHX32, DLC1, DNAJC1, DNMBP, DOP1A, DPP8, DRAP1, DRC8, DSPP,
DSTN, DTWD2, E2F3, EFNA5, EIF3G, ELOF1, EMC7, EMP2, ENOX2, EPB41L2, EPB41L4B, EPHA4, EPHA7, ERC1, ERCC6, ESYT1, EYA2, EZH1, FAM168A, FAM53C, FANCA, FANCI, FBXW7, FCHSD2, FHIT,
FLNA, FMN1, FNDC3B, GALNT10, GAN, GAPVD1, GATAD2B, GCN1, GFRA1, GINS1, GLUL, GLYR1, GMPS, GNAQ, GNB5, GON4L, GPHN, GPR137C, GREB1L, GRHL2, GSE1, GTF2IRD1, H4C3, HACD2, HCFC1,
HDAC2, HECTD1, HECW2, HERC1, HID1, HIF1A, HS2ST1, HSP90AA1, HSPA5, HSPB1, IDH2, IGF1R, IGFBP5, IGSF1, ILRUN, IMMP2L, INPP4A, INPP5A, INSR, IPO11, ITGB4, ITPRID2, IWS1, JARID2, JMJD1C,
KCMF1, KCNK15, KDELR2, KDM3B, KDM5B, KIAA1671, KIAA1958, KIF20B, KIF23, KIF4A, KMT2C, KPNA2, KTN1, LCLAT1, LDAH, LDLRAD4, LMBR1, LMNA, LRCH3, LRIG1, LRMDA, LRP1B, LRP8, LSM14B, LTAP1,
LTBP1, MACC1, MACF1, MACROD2, MAP3K1, MAP4K4, MAPK8, MARCHF6, MARCHF7, MARK4, MBNL1, MED27, MEF2A, MEIS1, MESD, MGP, MICU2, MINDY3, MIS18BP1, MLLT3, MMS22L, MREG, MRRF, MRTFA, MRTFB,
MTCL2, MTHFD1L, MTSS1, MUSK, MYBL1, MYH14, MYO1B, MYO5C, MYO9A, N4BP2L2, NALF1, NAV1, NBEAL1, NCKAP5, NDUFAF6, NDUFB10, NEBL, NELFE, NF1, NFX1, NHS, NINL, NIPAL2, NOL9, NONO,
NPNT, NR6A1, NRCAM, NSD2, NT5C3A, NUDCD3, NUP155, NUP210, NXNL2, ORMDL2, OSGIN2, OXNAD1, PARD3, PARD3B, PAWR, PBX3, PCDH7, PCNT, PCNX2, PDLIM7, PDSS1, PDXDC1, PDZRN3, PEAK1, PICALM,
PIK3CA, PIK3CB, PIP4K2A, PJA2, PKP4, PLEC, PLOD2, PMEPA1, PNN, POLDIP3, PPIA, PPIB, PPM1L, PPP1R1C, PPP3CA, PPP4R3A, PPP6R3, PRICKLE2, PRPF3, PRRC2B, PTGES2, QPCTL, RAB11FIP1, RAB2A, RAB40C,
RABEP1, RABGAP1, RABGAP1L, RAD18, RAD51B, RAD9A, RALGAPB, RANBP17, RBM39, RBMS1, RC3H2, RCOR1, RERE, RERG, RGL2, RGS17, RGS3, RGS6, RHBDF2, RHEB, RIMS2, RIN2, RIOK3, RMND1, RNF13,
RNF24, RNF34, RPL12, RPL27, RPL28, RPL34, RPL36, RPLP1, RPS19, RPS27A, RPS6KA3, RPTOR, RSF1, RSRC1, RTF2, RTN4, RUNX1, RUSF1, RYK, S100A10, SACK1H, SCAI, SCD, SCMH1, SCYL2,
SEC11A, SEMA3C, SEPTIN9, SERINC5, SERPINA2, SERPINA3, SETD5, SFMBT2, SFXN2, SIDT1, SIL1, SIPA1L1, SKA2, SLC1A5, SLC25A21, SLC25A25, SLC25A36, SLC38A2, SLC39A6, SLC39A9, SLC4A7, SLMAP, SMAD2, SMARCA4, SMYD3,
SND1, SNRNP200, SNX24, SPNS1, SPRED2, SPTBN2, SPTSSB, SQLE, SREBF2, SRGAP2, SSH2, ST8SIA6, STK24, STX6, STX8, SUCO, SULF2, SUMF1, SUPT6H, SVIL, SYT1, TAB2, TACSTD2, TADA2A, TAF13,
TAF1B, TAF3, TAMM41, TANC2, TASP1, TATDN1, TECPR1, TENM3, TEX14, TFF1, TGFB2, TLK2, TMCC1, TMED10, TMED3, TMEM120B, TMEM131, TMEM223, TMEM245, TMOD3, TNK2, TNRC18, TRAK1, TRIM37, TRIM65,
TRIP11, TRMT2B, TRPS1, TSPAN15, TTLL10, TUBD1, UBAC1, UBAC2, UBE2E1, UBE2K, UBXN4, UEVLD, UIMC1, ULK1, UNC13B, USP15, USP32, USP54, USP6NL, UVRAG, VAV2, VDAC2, VMP1, VTI1A, WEE1,
WHRN, WIPF1, WNK1, WWOX, XBP1, XPOT, XRCC4, XRN1, XYLT1, YAP1, YWHAE, ZCCHC7, ZFAND3, ZFR, ZFYVE21, ZIC1, ZNF148, ZNF207, ZNF566, ZNF804B, ZNRF1, ZNRF2, ZRANB3, ZSWIM6

Set: MCF7 CEDIRANIB 100NM 24H
